BRD-A24021119_NCGC00183696-01_A549_24.0_h_10.0_um
Homo sapiens, Harmonizome dataset LINCS L1000 CMAP Signatures of Differentially Expressed Genes for Small Molecules

Set type: small molecule perturbation
Association: gene-small molecule associations by differential expression of gene following small molecule perturbation
Measurement: gene expression by L1000 assay

Increased expression (108):
BNIP3, TFPI, CST3, ZNF91, BNIP3L, RAB31, CYFIP2, GPX2, FAM13A, C1R, TSPAN31, HILPDA, NDRG1, ENO2, GSTM3, RAP1GAP, PGK1, TNIP1, GUSB, DDX3Y, PLAGL1, AK4, NRN1, PDK1, RNASE4,
LDOC1, TP53TG1, TRAPPC6A, DHRS3, APOD, IFI44L, ITGBL1, CD99, RBP4, KCNJ2, TSC22D3, DUSP6, NRCAM, DDIT4, EIF1AY, TF, KDM3A, ANKRD10, SKAP2, TP53, IFITM2, ATP9A, ZMAT3, STC1, IGFBP2,
IFITM1, TTC3, GSTK1, GATA6, PDIA3, ALDOA, CA9, PDGFC, ALDOC, GBE1, NMU, NUPR1, DDX17, ERAP2, JUN, AGR2, ALCAM, ALB, ANG, ASS1, P4HA1, HK2, LOX, HSD17B11, ABCC3,
IGFBP3, HERC6, GALNT12, NPTX2, GRB10, CERS6, SPAG4, ADD3, ORAI3, FAM162A, VGLL4, SLC16A3, TXNIP, SULT1A1, RNASET2, TGFBI, TCAF1, PLOD2, SLC6A8, CPE, PFKL, VEGFA, KDM5D, CITED2, ALDH6A1,
HPCAL1, P4HA2, STC2, ERP29, IGFBP5, SLC67A1, GPI, SYBU

Decreased expression (36):
- 1060P11.3
- ANP32E (acidic nuclear phosphoprotein 32 family member E)
- ARMCX2 (armadillo repeat containing X-linked 2)
- ATP6V1D (ATPase H+ transporting V1 subunit D)
- CCND3 (cyclin D3)
- CHORDC1 (cysteine and histidine rich domain containing 1)
- CLNS1A (chloride nucleotide-sensitive channel 1A)
- COL15A1 (collagen type XV alpha 1 chain)
- COL3A1 (collagen type III alpha 1 chain)
- CRIP1 (cysteine rich protein 1)
- CRY1 (cryptochrome circadian regulator 1)
- DIMT1 (DIM1 rRNA methyltransferase and ribosome maturation factor)
- FABP4 (fatty acid binding protein 4)
- FASTKD5 (FASTK mitochondrial RNA regulator 5)
- GRWD1 (glutamate rich WD repeat containing 1)
- HES1 (hes family bHLH transcription factor 1)
- HMGB3 (high mobility group box 3)
- HSPA1A (heat shock protein family A (Hsp70) member 1A)
- HSPH1 (heat shock protein family H (Hsp110) member 1)
- HTATIP2 (HIV-1 Tat interactive protein 2)
- ID2 (inhibitor of DNA binding 2)
- KRT14 (keratin 14)
- MARCKS (myristoylated alanine rich protein kinase C substrate)
- NOLC1 (nucleolar and coiled-body phosphoprotein 1)
- NOP16 (NOP16 nucleolar protein)
- RGCC (regulator of cell cycle)
- RPL39L (ribosomal protein L39 like)
- RRP15 (ribosomal RNA processing 15 homolog)
- RRP1B (ribosomal RNA processing 1B)
- SGK1 (serum/glucocorticoid regulated kinase 1)
- SPON1 (spondin 1)
- TACSTD2 (tumor associated calcium signal transducer 2)
- TCF4 (transcription factor 4)
- TIMM17A (translocase of inner mitochondrial membrane 17A)
- WDR12 (WD repeat domain 12)
- XIST (X inactive specific transcript)
